Gene set: Simotinib_SNU-1
Species: Homo sapiens
Database: Harmonizome dataset Tahoe Therapeutics Tahoe 100M Perturbation Atlas
Description: Simotinib perturbation in SNU-1 cell line (Tahoe Therapeutics)
Set type: drug perturbation
Association: gene-drug perturbation associations by differential expression of gene following drug perturbation
Measurement: gene expression by RNA-seq

Increased expression (100):
GAPDH VCL TPT1 ADAM10 HSP90B1 RPLP0 ZNF292 HSPA5 RPS8 GOLGA4 SMC3 HSPD1 MATR3 TXNRD1 CALM2 NAP1L1 HSP90AB1 EZR ACTG1 HSP90AA1 EEF2 RPL12 LDHA JMJD1C NBEA
ITGB1 CITED2 ERO1A DUSP4 SLC38A2 CAMKMT HSPA9 CRIM1 GARS1 POTEF FLNB HDAC9 EXOC6B NBAS IARS1 TNFRSF11B ZEB1 PDGFC ENO1 PABPC1 TJP1 HNRNPA1 PKM XRN2 RSL1D1
KDM3A RPL35A CD55 LOC112694756 USP34 GPHN RPS24 TRA2A ARID1A RPL9 PPP2R2A PDIA3 EML4 TMSB4X RPS12 SESN2 GSK3B BRWD1 RPL26 VPS13A SSBP2 RPL11 PRPF38B SCFD1 METTL15
NFE2L2 AKAP9 RPS6 NCEH1 RTN4 NUP58 MINDY2 IRF2BP2 CCT4 OLA1 SQSTM1 TPI1 EHBP1 KPNB1 NIPBL CDC73 SS18 KDM4C SLC7A11 UBA6 DNAJC5 EVI5 UBR5 NAA15 NCKAP1

Decreased expression (100):
AHNAK, GLI3, MKI67, FOXP1, MT2A, BMP10, PDE4B, RFC3, BICD1, NAV2, ZNF438, SDK1, SCD, ITGA10, UNC13A, RIGI, RAD18, PDE7B, EIF2AK2, PRG2, TRIP12, B2M, WSB1, SEPTIN9, RPL19,
CTBP2, RABGAP1L, SP100, S100A6, FTL, RPS19, PLSCR1, DOCK1, PMP22, SPTBN1, EIF4G3, TOP2A, XKR6, UGGT2, RPL38, PARP9, PTMA, MBNL1, AKAP13, SCLT1, TNRC18, PARP14, PRR11, PKP4, ZSWIM6,
PRKCE, STAT1, PSD3, EFNA5, ATXN2, RPS29, EEF1D, AGAP1, SORBS2, RASA3, MTAP, AEBP2, ZMYND8, VRK1, ZC3HAV1, NR6A1, CAMSAP2, SRPK2, HLA-B, ALDH1A2, BMP2K, AP2B1, EIF4G1, SLC25A37, ENOX1,
ANXA1, XPR1, TSC22D1, PLXNA2, NCAPG2, PACS1, PTPRN2, HIPK2, EPS15, HJURP, IFITM1, RRBP1, NCAPD3, BCOR, ASXL2, NSD2, TRIO, DENND1A, MYOF, APLF, MPHOSPH9, CFDP1, SMURF1, MICAL3, CDK5RAP2
